# GSE164757,GSE164759 1 V 0 TRAMETINIB MOUSE

Organism: Mus musculus
Source: Enrichr library RummaGEO DrugPerturbations 2025
Set type: genes differentially expressed after treatment with a drug or compound
Resource: https://rummageo.com/

Up-regulated or higher (385):
Dsc2, Pcdh18, Cacna2d1, Tlr2, Gda, Tmem176a, M6pr, Tpst2, Itga7, Pros1, Gpr174, Irf7, Arl2, Epdr1, Hexb, Arhgap42, Zfp503, Cp, Lamp1, Edn1, Eno3, Emc7, Tmem176b, Fgf10, Aldh3b1,
Lgals9, Selenop, Stt3a, Pcdh19, Sertad4, Timp3, Pcgf5, Rtp4, Ccl2, St3gal5, IFI27L2, Lhfpl2, Sptssb, Myo7a, Atp6ap1, Islr, Reep5, Dhrs7b, Gclc, Naaa, Ccdc68, Tusc3, Arsb, Zfp148, Laptm4a,
Tspan3, Bcs1l, Magi3, Gucy2c, Hspb8, Rnd3, Lipa, Filip1l, Atp1b1, Trh, Saraf, Bcl3, Sumf1, Lama1, Enpp2, Serpine2, Ccl5, Arl6ip5, Wls, Thap2, Ccn2, Zcwpw1, Epb41l3, Slc35b1, Ncam1,
Bmf, Sparc, Atp6ap2, Megf10, Snx18, Sdc1, Jade1, Pdlim5, Ndufv1, Ankrd40, Palld, Trps1, Tmem26, Cpxm2, Daglb, Dbp, Sort1, Zkscan5, Lamp2, Tub, Rnf19a, Alas1, Acta2, Rbp4, Fzd7,
Csf1, Prss23, Rasl12, Chmp2b, Fcrlb, Npy1r, Elmo1, Nkx2-3, Osmr, Sgms1, Fstl1, Bmp5, Foxa2, Kalrn, Angpt1, Tubb3, Irf1, Tmem178, Hspb1, Ccdc134, Ahcyl1, Sec62, Slc24a3, Tuft1, Nr4a1,
Tgfbr1, Adamts16, Vgll3, Mbnl1, Tnc, Atoh8, Reln, Fgfr2, Tapbp, Ifit2, Smc4, Vcam1, Ext1, Cd81, Cd109, Dusp16, Parp12, Cyp1b1, Zfp821, Gxylt2, Mapk4, Col6a2, Chst2, Tg, Cdk5,
Csrp2, Snx8, Sema5a, Col16a1, Eva1a, Ccdc80, Cggbp1, Igfbp5, Lgmn, Fas, Cd55, Nipsnap2, Marchf5, Lrpap1, Sftpd, Parp10, Lmcd1, Pcyt1a, P4ha3, Creb3, Emc3, Pmp22, Efemp1, Col1a1, Pde4b,
Chodl, Nrep, Mxd3, Foxf2, Emx2, Foxq1, Tcp11l1, Usp25, Il13ra1, Zfp422, Csrp1, Mtfr2, H2az2, Cald1, Trabd2b, Sorcs2, Msrb3, Tent5a, Lpar4, Nfil3, Zfp281, Mxra8, Ndnf, Atraid, Mcm10,
Cttnbp2, Stmn2, Slco3a1, Trp53inp2, Sfxn3, Tspan5, Gask1b, Tagln, Septin4, Fermt2, Npr3, Acod1, Hexa, Dtx3l, Enpp5, Slc26a1, Sumf2, Tgfb2, Stat2, Ace, Ogfr, Ldlrad4, Zfyve1, Sgce, Prnp,
Smad9, Zfp704, Mcf2l, P3h4, Slc35b2, Pdgfc, Tfec, Ndfip1, Fbn1, Dock3, Ift172, Enah, Adh7, Arhgef28, Dab2, Efemp2, Ifi35, Pfkfb2, Epb41l4b, Cav1, Fads3, Glipr1, Smpd1, Sdc3, Inhba,
Ccdc152, Sox11, Gadd45b, Tef, Pik3r1, Sema3d, Snta1, Tgfb1i1, Cdkn2c, Miga2, Pcsk5, Tll1, Map3k20, Ntm, Lrmda, Ccno, Twist1, Ube2l6, Dennd2a, Abca1, Stat1, Ntn1, Col4a3, Ctsd, Gsdmd,
Il11ra1, Enpp4, Rab3il1, Ccn1, Snai2, Pld3, Ctso, Herc3, Tmem123, Tmem106c, Mgst1, Timp1, Cenpm, Gab1, Cebpd, Marcks, Ccn3, Rigi, Cdc42ep2, Nfya, Mrc2, Ccn5, Ssbp2, Slc35a3, Epha4,
Pde2a, Pigk, Vcan, Dpysl3, Mapkapk3, Cd63, Anxa6, Brinp3, Ppic, Abcg2, Fgf1, Rassf2, Ccdc28a, Mras, Il33, Atl3, Tmx2, Alg3, Tgfbi, Igfbp7, Chfr, Pde10a, Hs6st2, Ptn, Tox3,
Nedd9, Xaf1, Lhfpl1, Cdc42ep1, Galnt18, Mcam, Wfdc1, Ociad1, Thbs2, Sardh, Ttyh2, Col6a1, Emp3, Avpi1, Creg1, Dlc1, Pbx1, Pon2, Dipk2a, Itih2, St7l, Rab32, Grk3, Heg1, Kcnj2,
Shroom3, Pofut1, Coa8, Parp14, Anapc5, Ldhb, Cpne3, Dck, Hdac6, Ogfod3, Igf2bp1, Spon2, Ppip5k1, Hmgn3, Synm, Irf9, Itgb5, Psmb8, Scx, Elfn1, Phkb, Nfkbia, Chchd10, Lurap1l, Glipr2,
Klhdc8a, Ctps1, Osbpl8, Cnn2, Krt6a, Cndp2, Gpkow, Ptprk, Zhx1, Nrp1

Down-regulated or lower (1493):
Aacs, Aatk, Abcb1b, Abcb8, Abcc4, Abcd4, Abcg1, Abhd14a, Abtb3, Acan, Acer2, Ackr3, Acly, Acot7, Acp5, Acsbg1, Acsl3, Acsl4, Acsl5, Acsl6, Acss2, Actr5, Acvr2b, Acy1, Ada,
Adam19, Adam8, Adam9, Adap1, Adarb1, Adcy1, Add2, Adgra2, Adgrg3, Adi1, Adipor2, Adm2, Adora1, Adss2, Afdn, Aff4, Afg3l2, Agfg2, Agpat5, Ahcy, Ahcyl2, Aif1l, Aifm3, Ak4, Ak5,
Alad, Aldh18a1, Aldh1a3, Aldh7a1, Aldh9a1, Allc, Alpk2, Mak, Amer1, Amigo2, Amotl1, Ampd2, Anapc2, Angpt2, Ank, Ankef1, Ankrd13b, Ankrd22, Ankrd27, Ankrd28, Anks1, Ano8, Ano9, Antxr2, Anxa10,
Anxa11, Anxa7, Ap1g2, Ap1m2, Ap2a1, Apeh, Apobec1, Apobr, Appl2, Aprt, Aqp2, Aqp3, Aqp8, Arap1, Arap2, Arap3, Areg, Arfgef3, Arhgap18, Arhgap22, Arhgap27, Arhgap45, Arhgap6, Arhgef1, Arhgef16,
Arhgef25, Arhgef3, Arhgef5, Arhgef7, Arid3b, Arid5a, Arl14ep, Arl5b, Arl5c, Arrdc1, Arrdc2, Asap2, Asl, Asns, Asphd2, Atf4, Atg9b, Atp10a, Atp11b, Atp2c2, Atp6v0a4, Atp8b1, B3galnt2, B3gnt3, B4galnt1,
B4galnt3, B4galnt4, B4galt5, B4galt7, Bace1, Bag4, Bambi, Baz1a, Bbs12, Bcar3, Bcat1, Bcl2l1, Bcl2l15, Bdh1, Bfsp1, Bicdl1, Bicdl2, Bin1, Bltp3a, Bltp3b, Bmp2, Bmp7, Bmp8b, Brms1l, Bsn,
Bspry, Btbd3, Btbd9, Btc, Btg1, C1galt1, Ca12, Ca2, Ca8, Cables2, Cacnb2, Cadm1, Camk2d, Camkv, Camsap3, Cand2, Capg, Capn1, Capn5, Card14, Card6, Carmil1, Cars1, Casp3, Castor1,
Catsperz, Cbl, Cblc, Cbs, Cc2d1b, Ccar2, Ccbe1, Ccdc149, Ccdc22, Ccdc3, Ccdc62, Ccdc66, Ccdc73, Ccdc85c, Ccdc88b, Ccnb1ip1, Ccnd1, Ccng2, Ccnj, Ccr7, Cd2ap, Cd300lb, Cd34, Cd82, Cd93,
Cdc42ep5, Cdcp1, Cdh15, Cdh17, Cdhr2, Cdk18, Cdk6, Cdk7, Cdk9, Cdkn1a, Cdr2, Cdr2l, Cdv3, Cdyl2, Cebpg, Cecr2, Celf1, Cemip, Cep164, Cep250, Cep43, Cep78, Cep83, Cept1, Cers3,
Cfap69, Cflar, Cgn, Cgnl1, Chac1, Chct1, Chd5, Chd7, Chka, Chml, Chpf, Chrnb1, Chst7, Cidec, Cldn4, Cldn6, Cldn7, Cldn9, Cmas, Cmtm4, Cnih1, Cnksr1, Cnksr3, Cnnm2, Cnnm4,
Cntfr, Col13a1, Col8a1, Cops3, Coro2a, Cox6b2, Cpa4, Cpm, Cpne1, Cpne7, Cpped1, Crb3, Creb3l2, Creb3l4, Crhbp, Crip2, Crisp1, Crlf3, Crmp1, Csf2, Csf3, Ctbp2, Cth, Ctnnal1, Ctnnb1,
Ctse, Ctsh, Ctsl, Cttnbp2nl, Cul4b, Cwh43, Cx3cl1, Cxadr, Cxcl16, Cxcr2, Cyb561, Cyb5b, Cyfip1, Cyp19a1, Cyp1a1, Cyp51, Cysrt1, Cystm1, Cyth3, Cyth4, Dab2ip, Dapk1, Dcaf1, Dcaf17, Dcdc2a,
Dctd, Ddah1, Ddb1, Ddi2, Ddit4, Ddx11, Ddx19b, Dedd2, Def6, Dennd11, Dennd1c, Dennd3, Deptor, Dffb, Dgat2, Dgkd, Dhcr24, Dhdh, Dhh, Dhrs1, Dhrs3, Dhrs7c, Dhx38, Dip2a, Dlg1,
Dlg3, Dlg5, Dll4, Dlst, Dnaaf3, Dnah6, Dnajc22, Dnase2a, Dnmt3a, Dock11, Dock4, Dock5, Dock8, Dock9, Dok2, Dok7, Dpp3, Dpy19l1, Dspp, Dtnb, Dus3l, Dusp11, Dusp4, Dusp5, Dusp6,
Dusp7, Dusp9, Dvl1, Dync2h1, Dync2i1, Dyrk3, E2f4, E2f5, E2f8, Echdc2, Echdc3, Edc3, Eef2kmt, Eeig2, Eepd1, Efcab5, Efcc1, Efna1, Efnb1, Egr1, Ehd1, Ehd4, Eif2ak4, Eif4b, Eif4ebp1,
Eif5, Elf3, Elmo3, Elovl6, Elovl7, Elp6, Eml1, Eml2, Eml4, Eml5, Endod1, Entpd1, Entpd3, Eomes, Epb41, Epb41l5, Epcam, Epg5, Epha1, Ephb2, Ephx2, Epn2, Epn3, Epop, Epor,
Eps15, Eps8l1, Eps8l2, Erbb3, Erc2, Ercc1, Ermp1, Ern1, Ero1a, Ero1b, Errfi1, Esam, Esrp1, Esrra, Esyt2, Ets2, Etv1, Etv4, Etv5, Exoc3l4, Exoc6, Eya2, Ezr, F2r, Fabp5,
Fads2, Fads6, Fah, Fam107b, Fam110c, Fam117a, Fam117b, Fam171a1, Fam78b, Fam98c, Fat2, Faxc, Fbxl14, Fbxl16, Fbxl19, Fbxo21, Fbxo32, Fcho1, Fchsd2, Fdft1, Fdps, Fer1l6, Fermt1, Fgd2, Fgd6,
Fgf11, Fgf2, Fgfbp1, Fgfr4, Fhdc1, Fkbp11, Fkbp1a, Flt1, Flt3, Flvcr2, Fmnl2, Fmo1, Fndc3a, Fosl1, Foxa1, Foxa3, Foxf1, Foxk2, Foxl1, Foxl2, Frmd4a, Frmd4b, Fubp1, Fubp3, Fut4,
Fut8, Fzd5, Fzr1, Gale, Galnt1, Galnt3, Galnt7, Gap43, Gar1, Garin1a, Garin5b, Gars1, Gart, Gas2l1, Gatm, Gcat, Gcnt1, Gcnt3, Rgs16, Gdpd5, Gfod1, Gfpt1, Ghrl, Gipc2, Gk5,
Glmn, Glp1r, Glt1d1, Glul, Gmnn, Gng2, Golga4, Golm2, Got1, Gpa33, Gpr137b, Gpr39, Gpr87, Gprc5b, Gprc5c, Gpsm1, Gpt2, Gpx2, Gramd1a, Gramd4, Grb7, Grhl2, Grk2, Grtp1, Gtf3c4,
Gsr, H13, Has2, Has3, Hbegf, Hcn2, Heatr5a, Herc4, Herpud1, Hgfac, Hid1, Hilpda, Hk2, Hmbox1, Hmga1, Hmga2, Hmgcr, Hmgcs1, Hnf4a, Hnrnpa3, Homer1, Hook1, Hook2, Hoxb9, Hs6st1,
Hsd11b1, Hsd17b12, Hspa12b, Hspa4l, Hspa5, Hspd1, Hsph1, Htra3, Hyal2, Dap, Iars1, Iars2, Idh1, Idi1, Ier3, Igf2bp2, Igfbp3, Igfbp4, Igsf9, Ikbke, Il12rb1, Il17rd, Il18r1, Il18rap, Il1a,
Il23a, Il24, Impdh1, Ino80c, Inpp4b, Insig1, Insm1, Ints12, Ipmk, Ipo7, Ippk, Irak1, Irak4, Irf2bp1, Irf2bp2, Irf4, Irf6, Irf8, Irs1, Isg20l2, Ism1, Isyna1, Itga2, Itga3, Itga4,
Itga6, Itgb2, Itgb4, Itgb7, Itih5, Itprid2, Itpripl2, Itsn2, Ivd, Jakmip2, Jmjd7, Kazald1, Kazn, Kcne3, Kcnf1, Kcnh1, Kcnh2, Kcnk1, Kcnk2, Kcnk5, Kcnk6, Kcnn4, Kcnq1, Kctd11, Kdf1,
Kdm1b, Kdm7a, Khdrbs3, KIAA0930, KIAA1217, Kif1a, Kif21a, Kif24, Klf12, Klf5, Klhl1, Klhl2, Klhl21, Klk7, Klk8, Klrg2, Kmt5c, Knl1, Knop1, Kpna4, Kpnb1, Kremen1, Krt13, Krt19, Krt20,
Krt23, Krt27, Krt7, Ksr2, L1cam, L2hgdh, Lad1, Lama3, Lamc2, Lamc3, Lamtor2, Large2, Larp4, Layn, Lbr, Lcor, Lcorl, Ldlr, Ldlrap1, Lepr, Lgals3, Lgr6, Lhfpl4, Lif, Lipe,
Lipg, Llgl1, Llgl2, Lmntd2, Lonp1, Lpar6, Lpin1, Lpin3, Lratd1, Lratd2, Lrfn4, Lrp11, Lrp8, Lrrc27, Lrrc4, Lrrc47, Lrrc59, Lrrc8d, Lrrfip1, Lrrk2, Lrwd1, Lsr, Lss, Ltk, Lvrn,
Lysmd3, Macc1, Macir, Madd, Mafg, Magt1, Mall, Malt1, Maml2, Man1a, Man1c1, Map2k1, Map2k6, Map3k2, Map3k5, Map3k6, Map3k9, Map4, Gck, Map4k5, Map7, Mapk11, Mapk12, Mapk13, Mapk6,
Marchf9, Mars1, Marveld2, Mast1, Mast4, Mbnl2, Mboat1, Mboat2, Mctp2, Med9, Megf6, Mest, Mettl25, Mex3c, Mfap3l, Mfhas1, Mfsd2a, Mgat3, Mgat4a, Mgat4b, Mgat5, Micall2, Mier2, Miga1, Mipol1,
Mixl1, Mkrn2os, Mlkl, Mmd, Mmp13, Mmp24, Mob3b, Mocos, Mogat2, Morc4, Mospd2, Moxd1, Mpzl1, Mpzl2, Mpzl3, Mrc1, Mroh1, Msh5, Msi2, Msl1, Msln, Msmo1, Msrb2, Mta1, Mtcl1,
Mtdh, Mthfd1, Mthfd1l, Mthfd2, Mthfr, Mtmr10, Mtss1, Muc1, Mvd, Mycbp2, Mycl, Myef2, Myo19, Myo1b, Myo1d, Myo5b, Naa16, Naa25, Nabp1, Nadk, Nars1, Nbeal2, Ncmap, Ncs1, Nectin4,
Nefl, Nelfb, Neurl1a, Neurl3, Nexmif, Nfasc, Nfat5, Nfe2l3, Nfxl1, Ngef, Nhsl1, Nid1, Ninl, Nipal1, Nipal2, Nipal4, Nipsnap1, Nkain1, Nkd2, Nln, Nlrc5, Nlrp3, Nmnat1, Nmnat2, Nmt2,
Noa1, Noct, Nopchap1, Notch4, Npdc1, Nphp3, Npnt, Nptx1, Nrarp, Nras, Nrde2, Nrgn, Nrip1, Nrk, Nrn1, Nsdhl, Nsmf, Nsun2, Nt5c3, Nt5dc3, Nt5e, Nup160, Nup210, Nup210l, Nxn,
Nyap1, Oaf, Obsl1, Ocln, Odad1, Odaph, Odc1, Oga, Ogdhl, Ogfod1, Oma1, Omp, Orai2, Osbpl5, Osgin1, Otud4, Otud7b, Oxsr1, P2ry12, P2ry2, Pabpc1, Pabpc4, Pacrg, Padi1, Padi2,
Padi3, Padi4, Pak1ip1, Pak4, Pak6, Palm, Pank3, Paox, Papss1, Paqr3, Paqr5, Pard6b, Parp16, Parvb, Parvg, Pcdh7, Pcdh9, Pcgf6, Pck2, Pcsk6, Pcsk9, Pcyt1b, Pcyt2, Pde4a, Pde5a,
Pdgfra, Pdia6, Pdp1, Pdp2, Pdyn, Pdzd2, Peak1, Perp, Pgap1, Pgd, Pigf, Pgm3, Pgpep1, Phc2, Phf19, Phgdh, Phkg2, Phlda2, Phyhipl, Pi16, Pi4k2b, Piezo2, Piga, Pigp, Pik3ap1,
Pik3c2b, Pik3cb, Pik3r2, Pilra, Pim3, Pip4k2a, Pip4k2b, Pip4p2, Pitpnc1, Pitpnm3, Pja1, Pkn3, Pkp3, Pla2g4f, Pla2g6, Pla2g7, Plac1, Plat, Plcb3, Plcd3, Plce1, Plek2, Plekha2, Plekha6, Plekha7,
Plekhh1, Plekhs1, Plet1, Plk3, Plpp2, Pls1, Plxna4, Pmpca, Pmvk, Pnpla6, Podxl, Pold4, Polm, Polr3d, Polr3g, Pop1, Ppard, Ppcdc, Ppfibp1, Ppip5k2, Ppm1j, Ppm1n, Ppp1r9a, Ppp2r1b, Ppp2r2c,
Ppp4r1, Prap1, Prdm15, Prdm4, Prdm8, Prep, Prex1, Prkcb, Prkcd, Prkcz, Prkg2, Prmt5, Proc, Procr, Prodh, Prokr2, Prom1, Proser2, Proser3, Prr22, Prr5, Prr5l, Prrc1, Prrg4, Prss16,
Prss22, Cap1, Prss8, Prxl2a, Psat1, Psca, Psd4, Ptges, Pgf, Ptgr3, Ptp4a3, Ptpn18, Ptpn22, Ptpn3, Ptpn5, Ptpn6, Ptpre, Ptprn, Ptpru, Ptprz1, Pus7, Pwwp2b, Pwwp3a, Pxn, Pycr1, Qars1,
Qrfp, Qtrt1, Rab11fip1, Rab11fip4, Rab11fip5, Rab15, Rab21, Rab7b, Rabggta, Rai14, Ralgps2, Rap1gap, Rap2b, Rapgef3, Rasa1, Rasa2, Rasa3, Rasef, Rasgrp3, Rasgrp4, Rassf6, Rbbp8nl, Rbm38, Rbms1, Rbpj,
Rbpms, Rcan3, Rcbtb1, Rcc1, Rdh10, Pan2, Reep6, Rem2, Resp18, Rfx7, Rgmb, Rgs17, Rgs2, Rgs20, Rgs3, Rhbdd3, Rhobtb2, Rhobtb3, Rhof, Rhpn2, Rilpl2, Rin1, Rin2, Cck, Ripk3,
Ripply1, Rnasel, Rnf128, Rnf141, Rnf144b, Rnf182, Rnf183, Rnf208, Rnf217, Rnf224, Rnf39, Rnf43, Rnf44, Sag, Rnpep, Rpap1, Rph3al, Rpia, Rps6ka2, Rps6ka4, Rps6ka6, Rtl5, Rtn2, Rufy4, Rundc3a,
Ruvbl1, Ruvbl2, Ryr1, S100a14, S100a4, S1pr1, Sack1f, Sack1g, Sack1h, Samd5, Sars1, Sc5d, Scel, Scg2, Scin, Scmh1, Scyl2, Sdcbp2, Sec14l2, Sec24a, Sec24c, Sec24d, Sel1l3, Sele, Selp,
Sema3e, Sema4b, Sema4d, Sema6a, Sema6b, Sema6d, Sema7a, Septin6, Serinc2, Serp1, Serpinb2, Serpinb5, Sesn2, Set, Aig1, Sft2d2, Sfxn2, Sfxn5, Sgcb, Sgk3, Sgms2, Sgpl1, Sgsm1, Sh2b3, Sh2d3c,
Sh2d4b, Sh2d5, Sh3bgrl2, Sh3bp2, Sh3d19, Sh3gl3, Sh3kbp1, Sh3rf1, Sh3tc1, Shank3, Shf, Shkbp1, Shmt2, Shtn1, Siah2, Sigirr, Sik3, Sike1, Simc1, Sirt6, Slamf1, Slc12a2, Slc13a4, Slc14a1, Slc16a1,
Slc16a11, Slc16a13, Slc16a6, Slc17a6, Slc18a1, Slc19a1, Slc19a2, Slc1a4, Slc1a5, Slc20a1, Slc20a2, Slc25a1, Slc25a13, Slc25a33, Slc25a37, Slc25a38, Slc25a39, Slc25a48, Slc26a11, Slc26a2, Slc26a9, Slc27a6, Slc29a2, Slc30a7, Slc35c1,
Slc35d1, Slc35f2, Slc35g1, Slc35g2, Slc38a6, Slc39a10, Slc39a12, Slc39a14, Slc39a4, Slc39a7, Slc44a4, Slc45a3, Slc4a11, Slc52a3, Slc60a1, Slc66a2, Slc68a1, Slc6a9, Slc7a11, Slc7a5, Slc7a8, Slc8b1, Slc9a2, Slc9a4, Slc9a7,
Slco4a1, Slk, Slmap, Sltm, Smad3, Smc5, Smim14, Smim31, Smlr1, Smox, Smpd3, Sms, Snai3, Snap23, Sntb2, Snx30, Snx9, Soat1, Socs6, Sowahb, Sowahc, Sox13, Sox17, Sox9, Sp1,
Spag16, Spag4, Spata13, Spata7, Spef1, Spint1, Spint2, Spire2, Spns2, Spns3, Spo11, Spop, Spout1, Sppl2a, Spred3, Spry2, Spry4, Spryd7, Spsb1, Spty2d1, Sqle, Srcin1, Srd5a1, Srebf2, Srl,
Srpk1, Ssh2, Ssr3, St13, St14, Stard10, Stard4, Stc1, Steap1, Stk32c, Stk39, Stn1, Stom, Stox2, Strbp, Stxbp2, Styk1, Surf4, Susd1, Susd4, Svil, Swap70, Swt1, Sympk, Syne1,
Syne3, Syt14, Syt7, Syt8, Tacc2, Tacstd2, Taf1d, Taf4b, Taf5l, Tamalin, Tarbp1, Tars1, Tars3, Tbc1d10c, Tbc1d2, Tbkbp1, Tbl1xr1, Tcf20, Tcf7, Tcf7l2, Tead4, Tecpr1, Tert, Tex10, Tfap4,
Tfrc, Tgfa, Tgif1, Tgm1, Thbd, Thoc5, Thop1, Thrb, Thsd4, Tiam2, Tigit, Tinagl1, Tiparp, Tirap, Tjp2, Tkt, Tlcd3b, Tm7sf2, Tmc4, Tmcc3, Tmed5, Tmeff1, Tmem102, Tmem132c, Tmem158,
Tmem163, Tmem171, Tmem179, Tmem183a, Tmem184a, Tmem200a, Tmem252, Tmem263, Tmem266, Tmem39a, Tmem40, Tmem41b, Tmem47, Tmem51, Tmem54, Tmem87b, Tmem95, Tmem97, Tmprss2, Tmprss4, Tmtc2, Tnfaip2, Tnfaip3, Tnfaip8l1, Tnfrsf10b,
Tnfsf11, Tnk1, Tnks2, Tnni2, Tnpo2, Tns4, Tnxb, Tomm40, Tor4a, Tpd52, Tpp2, Traf3, Traf7, Tram1, Trex2, Trib2, Trib3, Trim15, Trim33, Trim39, Trim6, Trim65, Trip10, Trip13, Trmt10a,
Trpc6, Trpm7, Tshz1, Tspan1, Tspan14, Tspan9, Ttc21b, Ttc3, Ttc39b, Ttc7b, Ttc8, Ttc9, Ttll11, Ttyh1, Tubb4b, Tubb6, Tvp23b, Txndc11, Uaca, Uba6, Ubash3b, Ube2h, Ube2m, Ube2q2, Ube2ql1,
Ubox5, Ubxn7, Ugcg, Ugdh, Unc13a, Unc13b, Unc13c, Unc13d, Upp1, Usp12, Usp28, Usp3, Usp43, Usp48, Usp53, Usp6nl, Utp4, Vars2, Vash2, Vasp, Vcp, Vegfa, Vldlr, Vps37b, Vstm5,
Washc4, Wdr36, Wdr77, Wfdc2, Wfs1, Wipi1, Wipi2, Wnt7a, Wnt7b, Xbp1, Xiap, Xpo4, Xpot, Xylb, Ybx1, Ydjc, Zbtb25, Zbtb32, Zdhhc13, Zdhhc20, Zdhhc21, Zdhhc23, Zfp106, Zfp280c, Zfp341,
Zfp36l1, Zfp36l2, Zfp518a, Zfp618, Zfp668, Zfp692, Zfp697, Zic3, Zic5, Zmynd15, ZNF236, ZNF408, ZNF446, ZNF7, Znrf3, Zswim4, Zswim6

Study: GSE164757, GSE164759
